HTATIP2
Homo sapiens, Harmonizome dataset CM4AI KOLF21J CRISPRi Gene Perturbation Atlas

HIV-1 Tat interactive protein 2, 30kDa.  (NCBI Entrez Gene Database, 10553)

Set type: gene perturbation
Association: gene-gene perturbation associations by differential expression of gene A following perturbation of gene B
Measurement: gene expression by RNA-seq

Increased expression (171):
UTS2B, TLR7, MAP3K7CL, IER5L, FBXO40, GUCY1B1, DKK2, OC90, PAX3, CCR9, PRB4, ANGPTL6, TRIM72, CLCNKA, C5AR2, RNF17, HMGCLL1, XPNPEP2, NTRK2, CD300E, OAS2, GABRA6, PTPRQ, KRTAP22-2, TLR1,
NR1H4, ASB15, KNG1, CLEC5A, TPSD1, GPR26, OPRL1, TCHHL1, TEX55, DAPP1, OR10A4, CNTNAP4, TM4SF1, SLC35G6, SPINK7, PLIN1, MTTP, TFEC, TCERG1L, PNLIPRP1, CYP21A2, ST6GALNAC1, ROPN1B, GBP3, ELFN2,
GARIN1A, H2BW2, CLEC20A, OR52P1, H3-7, C20orf204, GNG5B, H4C15, CD8B2, TMIGD1, PDC, MIA, TCF23, LOC124901872, C9, FAM131C, LRRC71, COX8C, ASIC5, BEST3, MOV10L1, ACE2, PRG4, UGT2A1, ABCA8,
PROX2, TMPRSS3, PRR20G, CLRN2, CALML6, DNAJC22, EVPLL, STMND1, LMOD3, TRPM2, CHI3L2, GALNT15, DHH, SPRN, CIDEA, FOXE3, DPRX, SERPINB10, ADAMDEC1, CT55, SLC52A1, SPATA3, GP1BB, DRD5, C2CD4B,
PCDHA13, IRX4, FGG, RGS8, RTP4, OTP, LBX2, GPAT2, CNR2, S100A5, MB, S100A1, MYF6, PGR, HES2, PLA2G12B, TLDC2, B4GALNT2, PSG5, PNLDC1, GALNTL6, CORT, DDAH1, ZMYND8, RIMS2,
ACVR1B, PGAP2, CCDC83, AMER2, SH2D6, PLAA, WDR49, FGFR4, AXL, PDP1, MTA1, DYSF, SLC41A2, RNF5, PIK3R5, HUS1, GIT1, ZNF695, CCDC191, KLF5, TBCK, ATP6V1E2, PCNT, LDHD, SLC2A4,
DOCK1, G3BP2, CLIP2, MRPS6, GLI3, CSNK2B, MMAB, SLC22A13, ADTRP, CPZ, PLA2G3, LGALSL, SPG7, WASHC2A, CRADD, POU2F3, ABTB1, POLR2I, OPRK1, PRMT8, BCS1L

Decreased expression (94):
- NBPF8 (NBPF member 8)
- DRD4 (dopamine receptor D4)
- BHMT (betaine--homocysteine S-methyltransferase)
- MFNG (MFNG O-fucosylpeptide 3-beta-N-acetylglucosaminyltransferase)
- FRMPD2 (FERM and PDZ domain containing 2)
- C1QTNF1 (C1q and TNF related 1)
- STYXL2 (serine/threonine/tyrosine interacting like 2)
- C11orf91 (chromosome 11 open reading frame 91)
- LYNX1 (Ly6/neurotoxin 1)
- CDHR5 (cadherin related family member 5)
- REN (renin)
- CTF1 (cardiotrophin 1)
- KLK7 (kallikrein related peptidase 7)
- FMR1NB (FMR1 neighbor)
- PCDHGA9 (protocadherin gamma subfamily A, 9)
- CXCL13 (C-X-C motif chemokine ligand 13)
- AMDHD1 (amidohydrolase domain containing 1)
- LRRIQ3 (leucine rich repeats and IQ motif containing 3)
- MAP3K19 (mitogen-activated protein kinase kinase kinase 19)
- LRRN4 (leucine rich repeat neuronal 4)
- CIMAP1B (ciliary microtubule associated protein 1B)
- MS4A4E (membrane spanning 4-domains A4E)
- MSANTD1 (Myb/SANT DNA binding domain containing 1)
- RPRM (reprimo, TP53 dependent G2 arrest mediator homolog)
- CDKN2D (cyclin dependent kinase inhibitor 2D)
- MFAP5 (microfibril associated protein 5)
- ABCG5 (ATP binding cassette subfamily G member 5)
- CUL9 (cullin 9)
- MYT1 (myelin transcription factor 1)
- SEMA4F (ssemaphorin 4F)
- PHF12 (PHD finger protein 12)
- PICK1 (protein interacting with PRKCA 1)
- SULT1A2 (sulfotransferase family 1A member 2)
- TBX15 (T-box transcription factor 15)
- RCBTB1 (RCC1 and BTB domain containing protein 1)
- SPATA32 (spermatogenesis associated 32)
- COX14 (cytochrome c oxidase assembly factor COX14)
- SNX30 (sorting nexin family member 30)
- ZUP1 (zinc finger containing ubiquitin peptidase 1)
- PRRG2 (proline rich and Gla domain 2)
- NOX4 (NADPH oxidase 4)
- HTATIP2 (HIV-1 Tat interactive protein 2)
- KDM5B (lysine demethylase 5B)
- SPRY3 (sprouty RTK signaling antagonist 3)
- FCSK (fucose kinase)
- TBCC (tubulin folding cofactor C)
- CCDC68 (coiled-coil domain containing 68)
- DECR1 (2,4-dienoyl-CoA reductase 1)
- MAPK1IP1L (mitogen-activated protein kinase 1 interacting protein 1 like)
- IGHMBP2 (immunoglobulin mu DNA binding protein 2)
- CHTF18 (chromosome transmission fidelity factor 18)
- GPR137C (G protein-coupled receptor 137C)
- SMC1A (structural maintenance of chromosomes 1A)
- VWA2 (von Willebrand factor A domain containing 2)
- PROKR2 (prokineticin receptor 2)
- CDNF (cerebral dopamine neurotrophic factor)
- CPXM1 (carboxypeptidase X, M14 family member 1)
- ZNF654 (zinc finger protein 654)
- LZTFL1 (leucine zipper transcription factor like 1)
- BRD7 (bromodomain containing 7)
- STAT5A (signal transducer and activator of transcription 5A)
- SCN7A (sodium voltage-gated channel alpha subunit 7)
- FUT2 (fucosyltransferase 2 (H blood group))
- MICAL3 (microtubule associated monooxygenase, calponin and LIM domain containing 3)
- MRPL41 (mitochondrial ribosomal protein L41)
- TMEM35B (transmembrane protein 35B)
- FAM110D (family with sequence similarity 110 member D)
- SPAST (spastin)
- DNAJA4 (DnaJ heat shock protein family (Hsp40) member A4)
- PCYOX1 (prenylcysteine oxidase 1)
- CLIP4 (CAP-Gly domain containing linker protein family member 4)
- PRKCH (protein kinase C eta)
- TMED6 (transmembrane p24 trafficking protein 6)
- TICAM1 (TIR domain containing adaptor molecule 1)
- EYA4 (EYA transcriptional coactivator and phosphatase 4)
- IRGQ (immunity related GTPase Q)
- PRKAR1B (protein kinase cAMP-dependent type I regulatory subunit beta)
- SLC33A2 (solute carrier family 33 member 2)
- ATP5MF (ATP synthase membrane subunit f)
- LSMEM2 (leucine rich single-pass membrane protein 2)
- PRXL2C (peroxiredoxin like 2C)
- ABHD13 (abhydrolase domain containing 13)
- WDCP (WD repeat and coiled coil containing)
- NRG1 (neuregulin 1)
- RAB4B (RAB4B, member RAS oncogene family)
- SEPTIN10 (septin 10)
- MAP1A (microtubule associated protein 1A)
- LAMTOR5 (late endosomal/lysosomal adaptor, MAPK and MTOR activator 5)
- TTC3 (tetratricopeptide repeat domain 3)
- SLC7A6 (solute carrier family 7 member 6)
- TSFM (Ts translation elongation factor, mitochondrial)
- DIS3L (DIS3 like exosome 3'-5' exoribonuclease)
- ARHGAP42 (Rho GTPase activating protein 42)
- TLE1 (TLE family member 1, transcriptional corepressor)
